Organism: Homo sapiens
Source: CM4AI KOLF21J CRISPRi Gene Perturbation Atlas, Harmonizome

Up-regulated genes (307):
AAMP, ABI1, ADAMTS4, ADCK5, ADGRA1, AIFM3, ALOXE3, ALX3, ANGPTL3, ANXA2R, AP1S2, APBB1IP, APOA1, APOBEC3H, AQP6, AREG, ARMC12, ASB15, ASMT, ASPA, ATP2B3, BCAP29, BTN1A1, C1QTNF9B, C3AR1,
C9orf152, C9orf43, CARD9, CASQ2, CBR3, CCL25, CCN5, CD70, CD8B2, CDPF1, CFAP126, CHAT, CHCHD1, CHL1, CHRNA6, CHRNB3, CHRND, CHST12, CIMIP2A, CLC, CLCNKB, CLDN23, CLEC7A, CLU, CORO2A,
COX6A2, COX7A1, CRIP1, CRLF2, CRYBB2, CXCL2, CXCR2, CXorf65, CYBC1, CYP26C1, CYP3A4, CYS1, DACH1, DCLRE1A, DDN, DECR1, DEPDC7, DEPP1, DGKK, DHRS2, DIAPH3, DLK2, DNAAF1, DNAH2, DRC4,
DRD1, DUSP9, EFCAB10, EFCAB9, EIF2AK2, EVPLL, EXOC1L, FAM111A, FAM124B, FAM186A, FGF16, FGF7, FOLR1, FOXA1, FOXA2, FOXD1, FPR1, FZD5, GAB1, GABRA5, GAL3ST2, GARRE1, GAS2L1, GBA3, GGA3,
GIMAP4, GJB5, GJC3, GLB1, GNAT1, GNG11, GNLY, GOLGA6L4, GP1BB, GPR26, GPR3, GPR35, GRIN2C, GSDMA, GYPB, H3C14, H3C2, HBZ, HDC, HES4, HLA-DPA1, HLCS, HMGB2, HNF4A, HSPA13,
HSPB6, HSPH1, ILF2, ING4, IQCF1, IRX1, ISL2, KCNA6, KCNAB3, KCNQ1, KIAA1586, KISS1R, KLF5, KRT17, LARP4B, LDHD, LGALS14, LGALS4, LINGO3, LRCH1, LRRC24, LRRC32, LRRC56, LRRIQ4, LVRN,
LY6S, LYPD5, LYZL1, MAB21L2, MAEL, MAMDC4, MAML2, MANSC4, MAP3K19, MBNL3, MCRIP2, MECR, MEIG1, MEIOB, MEMO1, MMP20, MRPL53, MS4A15, MS4A4A, MSX1, MUC22, MYL10, MYL5, MYLK2, MYO5B,
MZB1, NATD1, NECTIN4, NELL2, NKAIN1, NMUR1, NOP10, NOX3, NPAS1, NRAP, NRN1, NUDT8, NUP214, NXPE4, OPLAH, OR10AG1, OR52E5, OR56A4, OSGIN1, OTUD5, OVOL1, OXER1, P2RX1, PABIR1, PADI4,
PAGE2B, PARP10, PARP11, PCDHA2, PCDHA8, PCDHGB3, PGAP4, PLAC8, PLPP4, PNCK, PPP1R3C, PPP1R3G, PRAC1, PRCD, PRG4, PRRC2A, PRRT1B, PRSS33, PTGDR2, PTK6, PTPN4, QRFP, RCAN1, RELN, RGR,
RGS19, RHCG, RIIAD1, RNF112, RNF220, RORC, RWDD2B, S100A2, S100A5, SCN3A, SEC14L5, SEPTIN4, SH2D5, SHISA3, SIRAL1, SLC16A5, SLC16A6, SLC24A3, SLC28A1, SLC5A2, SMIM47, SPAG9, SPATA31C1, SPATA31H1, SPDYE9,
SPINK1, SPINK14, SPOCD1, SREK1, SRL, STEAP4, STX18, SUSD2, SYNCRIP, TACR1, TACSTD2, TADA2A, TAF3, TAF7L, TAFA3, TAS2R1, TBX3, TCN1, TENM1, TEX101, THEMIS, TIMCC, TM4SF20, TMEM14B, TMEM179,
TMEM215, TMEM61, TMEM82, TMPRSS12, TMPRSS4, TNFAIP3, TPTE2, TRIM22, TRPV6, TSPAN19, TTC16, TTC22, TUBA3D, UAP1L1, UBXN2B, UNCX, UROC1, UTS2B, VN1R1, VWA3A, WDR93, WNT1, WNT4, XPNPEP2, YIPF7,
ZBTB42, ZBTB9, ZKSCAN1, ZMYND8, ZNF813, ZNF850, ZNF98

Silenced gene: BEST2
